Organism: Homo sapiens
Source: Enrichr library LINCS L1000 Chem Pert
Set type: genes differentially expressed after treatment with a drug or compound
Resource: https://clue.io/

Up-regulated or higher (89):
EDNRB, CBLL1, ERLIN1, CDHR1, FTSJ3, LOXL1, CAPG, CACNB2, MPC2, FN1, ABI2, FAM184A, NOP14-AS1, CBL, CUL4B, CASP10, PKP3, DTL, OAS1, GPER1, CD84, CIB2, ECH1, ARHGAP12, SIRT3,
PLS1, TRIM13, INVS, ENDOU, AKAP13, ASGR2, CHM, PRKX, CD80, CNOT3, JPT2, MOG, CCL25, ADCK2, RNF34, CNOT8, CLDN14, BRCA2, RFC5, GOLGA2, JAK3, XPNPEP1, COQ8A, AMZ2, ATRX,
ZC3H7B, CAPN6, ADH5, EPHB2, AMT, HSD17B11, KCNK5, DPM2, IFI44L, AKR1C1, SLC27A3, CCND2, CDH15, BBIP1, DNASE1L2, CFAP68, PWP1, DDX19A, GATA1, ARL4C, HNF4G, DNAJC6, SYNGR3, CES2, CENPN,
CASP6, IL1RN, DCTD, PCLAF, WDR26, IVD, PTK2B, P2RY13, KRT31, CKB, LYRM1, ASB4, CDC14A, CFH

Down-regulated or lower (56):
BTBD3, ATOSB, CCP110, SPINK2, NRXN2, DPP6, RREB1, DNMT1, CARS2, TCTN1, ARSD, GGA1, LGI2, PRR16, ATP2B2, DTNA, INSIG1, NR4A2, LPGAT1, PIK3R3, SHTN1, PIK3CA, HAVCR1, PAH, LGR4,
PFKL, ATXN10, KLHL26, S100A4, GABBR2, SLC38A7, EPB41L1, GPR65, PIGF, ARFGEF1, NALF2, PTMA, EPRS1, NCK2, SLC3A2, SFRP1, ACAA2, BEX4, ATF7IP, COPZ1, NFIB, PPP1R7, CNOT4, NQO2, RASA1,
PLXNA1, PRDM2, HUS1, GLYR1, PRPF18, GAPDH

Gene set: CPC006 DV90 6H-sirolimus-10.0
